Gene set: Genes Down-Regulated In Expression In Quadriceps Muscle Of Clcn1 Null Myotonic Dystrophy Mice (MOE430B Array) GSE14691
Species: Homo sapiens
Database: Enrichr library HDSigDB Human 2021
Study: GSE14691
Set type: gene signatures collected for Huntington's disease research
Resource: https://www.hdinhd.org/

Genes (105):
- ABCD2 (ATP binding cassette subfamily D member 2)
- ACTR3B (actin related protein 3B)
- ALDH1L2 (aldehyde dehydrogenase 1 family member L2)
- APPL1 (adaptor protein, phosphotyrosine interacting with PH domain and leucine zipper 1)
- ARHGAP44 (Rho GTPase activating protein 44)
- ATL2 (atlastin GTPase 2)
- AVEN (apoptosis and caspase activation inhibitor)
- BNIP2 (BCL2 interacting protein 2)
- C2CD2 (C2 calcium dependent domain containing 2)
- CACNA2D1 (calcium voltage-gated channel auxiliary subunit alpha2delta 1)
- CALM1 (calmodulin 1)
- CAMK2A (calcium/calmodulin dependent protein kinase II alpha)
- CASTOR2 (cytosolic arginine sensor for mTORC1 subunit 2)
- CASTOR3P (CASTOR family member 3, pseudogene)
- CCDC28B (coiled-coil domain containing 28B)
- CCDC47 (coiled-coil domain containing 47)
- CCNYL1 (cyclin Y like 1)
- CCNYL2 (cyclin Y like 2 (pseudogene))
- CCNYL3 (cyclin Y like 3 (pseudogene))
- CDH4 (cadherin 4)
- CDK7 (cyclin dependent kinase 7)
- CMSS1 (cms1 ribosomal small subunit homolog)
- COBL (cordon-bleu WH2 repeat protein)
- CYFIP2 (cytoplasmic FMR1 interacting protein 2)
- DCUN1D2 (defective in cullin neddylation 1 domain containing 2)
- DDAH1 (dimethylarginine dimethylaminohydrolase 1)
- DEPTOR (DEP domain containing MTOR interacting protein)
- DLG1 (discs large MAGUK scaffold protein 1)
- DUSP3 (dual specificity phosphatase 3)
- E2F3 (E2F transcription factor 3)
- EFCAB14 (EF-hand calcium binding domain 14)
- EGFLAM (EGF like, fibronectin type III and laminin G domains)
- ENTPD4 (ectonucleoside triphosphate diphosphohydrolase 4)
- ESR1 (estrogen receptor 1)
- EYA4 (EYA transcriptional coactivator and phosphatase 4)
- FSD2 (fibronectin type III and SPRY domain containing 2)
- GGNBP1 (gametogenetin binding protein 1 (pseudogene))
- GLO1 (glyoxalase I)
- GPD2 (glycerol-3-phosphate dehydrogenase 2)
- GSKIP (GSK3B interacting protein)
- HJV (hemojuvelin BMP co-receptor)
- HSD17B7 (hydroxysteroid 17-beta dehydrogenase 7)
- ITGA4 (integrin subunit alpha 4)
- JPH2 (junctophilin 2)
- KIAA1958 (KIAA1958)
- KIF3C (kinesin family member 3C)
- KLHL8 (kelch like family member 8)
- KRT222 (keratin 222)
- KY (kyphoscoliosis peptidase)
- LEO1 (LEO1 component of Paf1/RNA polymerase II complex)
- LMBRD1 (LMBR1 domain containing 1)
- LSM6 (LSM6 homolog, U6 small nuclear RNA and mRNA degradation associated)
- MAF (MAF bZIP transcription factor)
- MAMSTR (MEF2 activating motif and SAP domain containing transcriptional regulator)
- MAST4 (microtubule associated serine/threonine kinase family member 4)
- MFAP3L (microfibril associated protein 3 like)
- MLEC (malectin)
- MPPED2 (metallophosphoesterase domain containing 2)
- MRLN (myoregulin)
- MRPL52 (mitochondrial ribosomal protein L52)
- MSRB3 (methionine sulfoxide reductase B3)
- MSS51 (MSS51 mitochondrial translational activator)
- MTF1 (metal regulatory transcription factor 1)
- MYOZ3 (myozenin 3)
- NAA16 (N-alpha-acetyltransferase 16, NatA auxiliary subunit)
- NBDY (negative regulator of P-body association)
- NETO2 (neuropilin and tolloid like 2)
- NEURL2 (neuralized E3 ubiquitin protein ligase 2)
- NMRAL1 (NmrA like redox sensor 1)
- NMT2 (N-myristoyltransferase 2)
- OCIAD2 (OCIA domain containing 2)
- OSBPL6 (oxysterol binding protein like 6)
- OSTM1 (osteoclastogenesis associated transmembrane protein 1)
- PDE7A (phosphodiesterase 7A)
- PHF14 (PHD finger protein 14)
- PLCD4 (phospholipase C delta 4)
- PODXL2 (podocalyxin like 2)
- PRKAB2 (protein kinase AMP-activated non-catalytic subunit beta 2)
- PRKAG3 (protein kinase AMP-activated non-catalytic subunit gamma 3)
- PRSS23 (serine protease 23)
- RBBP5 (RB binding protein 5, histone lysine methyltransferase complex subunit)
- RBFOX1 (RNA binding fox-1 homolog 1)
- RMDN1 (regulator of microtubule dynamics 1)
- RNF11 (ring finger protein 11)
- RPS6KA5 (ribosomal protein S6 kinase A5)
- RRAGD (Ras related GTP binding D)
- SDCCAG8 (SHH signaling and ciliogenesis regulator SDCCAG8)
- SERBP1 (SERPINE1 mRNA binding protein 1)
- SGCG (sarcoglycan gamma)
- SOCS2 (suppressor of cytokine signaling 2)
- SSBP2 (single stranded DNA binding protein 2)
- TAF9B (TATA-box binding protein associated factor 9b)
- TIGAR (TP53 induced glycolysis regulatory phosphatase)
- TMEM126B (transmembrane protein 126B)
- TMEM161A (transmembrane protein 161A)
- TMEM232 (transmembrane protein 232)
- TMSB15A (thymosin beta 15A)
- TTBK2 (tau tubulin kinase 2)
- TTF2 (transcription termination factor 2)
- UBE2N (ubiquitin conjugating enzyme E2 N)
- UBE2NL (ubiquitin conjugating enzyme E2 N like (gene/pseudogene))
- UBE2V2 (ubiquitin conjugating enzyme E2 V2)
- UNC13C (unc-13 homolog C)
- WDR59 (WD repeat domain 59)
- ZNF467 (zinc finger protein 467)
